Organism: Homo sapiens
Source: Enrichr library LINCS L1000 Chem Pert
Set type: genes differentially expressed after treatment with a drug or compound
Resource: https://clue.io/

Up-regulated or higher (59):
ADAMTS7 ADH5 AKR7A3 AMT AMZ2 ANKMY1 APEH ARHGAP28 ARHGEF15 ASRGL1 ATP6V0E1 BATF C1QA C1QB C5 CA12 CA14 CACNG4 CACNG5 CACYBP CAPN10 CARHSP1 CBFA2T2 CBX3 CCDC22
CEP170 CHRNA3 CLPX CLTA COL1A1 COQ8A CPS1 CRY2 CTBP1 DBH DLGAP1 DSG2 ECH1 EHD2 ELAVL1 EPOR EPS15 FOXI1 HSPH1 HUS1 IL17RC ITPR1 MELK NAXD NOLC1
NOTCH1 NR2E3 PAPOLB PGRMC1 PTK2B PTPRC SORBS3 TEX41 VAV3

Down-regulated or lower (21):
- ABCA1 (ATP binding cassette subfamily A member 1)
- ADRA1A (adrenoceptor alpha 1A)
- ALOX5AP (arachidonate 5-lipoxygenase activating protein)
- AP3S2 (adaptor related protein complex 3 subunit sigma 2)
- ARSD (arylsulfatase D)
- ATP2B3 (ATPase plasma membrane Ca2+ transporting 3)
- ATXN7L1 (ataxin 7 like 1)
- BAD (BCL2 associated agonist of cell death)
- BAZ2A (bromodomain adjacent to zinc finger domain 2A)
- BNIP3L (BCL2 interacting protein 3 like)
- CLCNKB (chloride voltage-gated channel Kb)
- CREB3L1 (cAMP responsive element binding protein 3 like 1)
- EED (embryonic ectoderm development)
- FKBP1A (FKBP prolyl isomerase 1A)
- IFNA2 (interferon alpha 2)
- IL16 (interleukin 16)
- ITSN1 (intersectin 1)
- KAZALD1 (Kazal type serine peptidase inhibitor domain 1)
- NTRK2 (neurotrophic receptor tyrosine kinase 2)
- PDE4DIP (phosphodiesterase 4D interacting protein)
- TRIB3 (tribbles pseudokinase 3)

Gene list: CPC005 HT29 6H-thioridazine hydrochloride-10.0
